Set: Glipizide-2500 mg/kg in CMC-Rat-Liver-5d
Species: Rattus norvegicus
Database: Enrichr library DrugMatrix
Set type: genes differentially expressed in rat or human cells and tissues after a compound
Resource: https://ntp.niehs.nih.gov/drugmatrix/

Up-regulated or higher (307):
Ndufa5, Mrpl16, Sparc, Mrps33, Sdhb, Bltp1, Cyp2c6, Cept1, Lsm5, Ftcd, Mrpl9, Cyp2c22, Ninj1, Kgd4, LOC120101643, Asgr1, Fads1, Uqcrc2, Mgmt, Tmem256, Diaph1, G0s2, Stx18, Cisd1, Rpsa,
Mbl1, Hao2, Skap2, Clk4, Sec23b, Fndc3a, Gpbp1, Rbp1, Stat3, C4bpa, Comt, Cpeb4, Ddx27, Rbbp7, Itih4, Cyp3a18, Pnp, Serping1, Uso1, Dnpep, Trim5, Chmp5, Eif2s1, Tspan3, Ces1e,
Ahcy, Itm2c, Rpl12, Bkgd, Plcg1, Serpina10, Rpl6, Rps17, Upb1, Zfp36l1, Psmb7, Myh9, Eif4a1, Slco2b1, Mgat4b, C2, Prdx1, Cops4, Snrnp27, Tbca, Apoa5, Hspb8, Tmed7, Aspg, Erlin1,
Psme2, Yipf1, Cnppd1, Gsta2, Bsg, Atg16l1, Tram1, Apcs, Ceacam9, Arap1, Ldhal1, Apoa2, Sccpdh, C18h18orf32, Dnajc15, Cul3, Emc10, Ddc, Trappc13, C13h1orf115, Ankrd13c, Adprs, Cggbp1, Rpp14, Mrpl14,
Pon2, Mal2, Nipsnap3a, HIAT1, Tprg1l, Gc, Mpnd, Atp5mc3, Selenof, Irf1, Serp1, Timm10, Cxxc5, Sft2d1, Vps25, Selenbp1, Maob, Mrpl28, Nqo1, Nit2, Cox7a2l, Ipo7, Cela1, Akr1d1, Nek7,
Psmc2, Tcea3, Polr2g, Sub1, Usp18, Rps8, Ctsf, Lypla2, Ube2l6, Gucy1b2, Cp, Mrps12, Pnrc1, Slc38a3, Aadac, Cyp51, Gnpnat1, C9, Nae1, Cpb2, Eif5, Pcca, Cyp2a2, Golga7, Psme1,
Hrg, Atp6v0b, Dpyd, Acsl4, Pccb, Abcb6, Tmt1a, Timm13, Serpina11, Ccl6, Fgf9, St3gal6, Grpel1, Zfand6, Rbbp6, Lurap1l, Itpa, Psma5, Tyrobp, Gpat4, Rexo2, Tcp1, Cnot10, Mpc1, Echdc2,
Nr1h4, Actl6a, Oaf, Txndc15, Rfx7, Hprt1, Rps19, Rmnd5a, Tmem147, Hnrnpm, Acaa2, Nudt16l1, Rpl39, Klkb1, Prdx4, Mcee, Adh1c, Ubr5, Bri3, Zdhhc16, Pnpt1, Stat1, Tmem14c, Fcf1, Ptcd3,
Kdelr2, Pbld1, Pmpca, C4bpb, Acox2, Lamp1, Nrep, Akr7a3, Fcna, Psmb10, Tgoln2, Tmed9, Pfdn1, Auh, Uba2, Ugdh, Nme1, Cd74, Ssr2, Bckdhb, Cd302, Plbd2, Slc10a1, Tm9sf2, Acads,
Use1, Pef1, Anxa1, Tmed10, Fbxo7, Tsen34, Gstm1, Kdelr1, Babam2, Rpl23, Slc19a2, Fmc1, Cmbl, Psmd5, Ppa1, Pex39, Cmpk1, Emc2, Ppp1cb, Csad, Rnpep, Derl1, Cxcl9, Hnrnpk, Slc25a25,
Rab38, Nfe2l2, Sult1e1, Thap3, Txn1, Manba, Pitpnb, RT1-Da, Tfam, Lrpap1, Rab11a, Slc39a8, Cxcl1, Cbfb, Rps20, Nipsnap1, Lrp1, Plpp5, G6pc1, Usp5, Pop5, Sec11a, Sod2, Pmvk, Rida,
Ugt2b15, Psmb9, Cdh1, Rbis, Gamt, LOC690768, Baz1a, Plac8, LOC100910973, C1qc, Irf9, Tbce, Acadm, Camk1, Abcb11, Hadh, Ldha, Vegfa, Rps10, Pfdn5, Htra1, Churc1, C1qa, Tmem223, Ammecr1l,
Cog2, Hikeshi, Serpina3n, Cfi, Bet1, Tubb4b, Stt3b

Down-regulated or lower (293):
Mtarc1, Puf60, Pkdcc, Eef1b2, Pdia3, Etfb, Atp5f1d, Otc, Psmb4, Tfrc, Tmem150a, Gys2, Plpp3, Mag, Hspa8, Shmt2, Stmp1, Slc22a7, Copb2, Vtn, Kcna2, Fasn, Gckr, Ces1c, Mrps35,
Glod5, HSD3B, Akr1a1, Dnajc3, Nudt4, Insig2, Nptxr, Ifrd1, Gjb1, Wbp1l, Ca5a, Vdac3, Hsd17b6, Mat1a, Urah, Nsdhl, Psma1, Snx5, Acox1, Sdf2l1, Dgat2, Sephs2, Pecr, Napa, Selenop,
Ndufb7, Spp2, Mtdh, Sult1a1, Cox5a, Capn15, Ddx6, Stac3, Ghdc, Cavin3, Acsl1, Mtch2, Adra2b, Chka, Cyp1a2, Amfr, Gclc, Gbe1, Fgb, Uqcrh, Gnmt, Adi1, Apoe, Rps3a, Ybx1,
Creg1, Snw1, Btf3, Klf6, Acss2, Tsc22d3, F10, Mrpl30, Stard10, Rab5if, Abhd8, Npc2, Atp2b1, Ctsl, Tmbim6, Cth, Atp5f1c, Atp5po, Mrfap1, Ap2m1, Fah, Enpp2, Sult2a1, Polg2, Rpl29,
Prph, Fbp1, Enc1, Npm1, Parp16, Baat, Lcat, Perp, Degs1, Wdr1, Psmd3, RGD1561181, Pts, SULT1C1, Cpn1, Hibadh, Mpst, Slc25a3, Rrbp1, Pex13, Ca3, Esd, Swi5, Hmga2, Pttg1ip,
Mrps16, Sigmar1, Med1, Jchain, Prodh2, Tmem135, Pfkfb1, Fmo1, Serpina3c, Apoa1, Fth1, Atp5f1a, Sdf4, Nit1, Cisd3, Rnase4, Clu, Isca2, Canx, Sc5d, Pabir1, Cd14, Agt, Hp, Rps11,
Cyp2e1, CES5, Retsat, Papss2, Tsc22d1, Os9, Atp5mc2, Emc3, Reep6, Fabp7, Tpt1, Alad, Cyb5a, Tst, Acadl, Btg2, Coa5, Plg, Itih3, P2ry2, Fbxw5, Fetub, Dmgdh, Fam120a, Akap4,
Crat, Sar1b, Ugp2, Gck, Ang, Sds, Zfp354a, Mrps5, Hacl1, Nr1h3, Taldo1, Macrod1, Pgcka1, Acta2, Ndufb10, Pck1, Smad5, Mgat3, Rpl32, Pigr, Fuca1, Fabp1, Cideb, Mrpl15, Akr1c14,
Vps51, Cxcl12, Glul, Slc27a2, Ppdpf, Nlgn2, Hal, Pgrmc1, Rpl10, Apoc1, Kynu, Hspa5, Srd5a1, Serpina3m, Psma6, Pacc1, Atf3, Tsku, Rpl21, Cyp7a1, Erp29, Ttn, Cops2, Azgp1, Vmp1,
Abi1, Pklr, Urod, Popdc2, Mfsd2a, Cuta, Slc6a13, Sdc2, Adipor2, Mif, Il6r, Ehhadh, Tmem176a, Lamp2, Ibsp, Pah, Acy1, Avpr1a, Agxt2, Serpind1, Kmt2b, Pc, Ccdc167, Son, Psma4,
Lipc, Stmn1, Rpl10a, Manf, Alb, Sumo3, Cpt1a, Tspan31, Pon1, Serpini2, Copz1, Ndufs7, Herpud1, Ndufa3, Asic3, Fam162a, Cycs, Tln2, Araf, Tacr1, UGT1A6, Cox7b, Eef2, Pgap6, Tob2,
Park7, LOC685548, Tmem11, Rarres2, Decr1, Akap17a, Bach1, Secisbp2l, Psmd4, Msrb1, Lman1, Acly, Pxmp2, Sert1, Abhd14b, Cyp2c11, Slc22a18, Slpi
